Organism: Homo sapiens
Source: Enrichr library Drug Perturbations from GEO
Set type: genes differentially expressed after treatment with a drug or compound
Resource: http://www.ncbi.nlm.nih.gov/geo/

Up-regulated or higher (323):
IRS2, GLA, ACTG1, ACTB, SELE, FTH1, INSIG1, JUN, CRYAB, MIR21, GPAT3, UAP1, GFPT2, DCAF6, SERTAD1, IL1B, ETFA, TFRC, EEF1A1, SRGN, PFKFB3, NFKBIZ, JUND, NPPB, IFI16,
SGMS2, RGS5, CDH19, COL4A1, METRNL, FLNC, SGK1, DUSP1, PCOLCE2, PDE4B, SERPINH1, CXCL3, C7, SLC25A33, NFIL3, EMP1, CEBPD, NARS1, HOMER1, FGL2, MYL7, FOXC1, CD93, TMEM70, CTSL,
HMOX1, MT-ND4, LDHA, LATS2, STOM, NABP1, DUSP6, HLA-DRB1, SCHIP1, BHLHE40, TSC22D1, ATF3, PITPNB, PNP, TDG, SLC38A2, BDKRB1, FOS, PHF13, TNNI3, TNFAIP6, NR4A2, WARS1, CD63, ACTA1,
FAT1, H3-3B, CD83, TXNIP, ANXA5, HSPA1A, EIF1, UGCG, EPAS1, MYH6, HAS2, FN1, IER3, OXCT1, SOD2, TCIM, CSRNP1, BTG2, MEDAG, FOSB, LDHB, COX7A1, GPRC5A, DDX5, IL6,
YBX3, IER2, EIF4A3, NDUFA12, COL1A2, MYOM2, CDK17, RASD1, SLC19A2, SERPINF1, PPP1R15B, FTH1P5, FERMT2, MAPRE1, CCN2, HSPA8, NR4A3, TM4SF1, B4GALT5, SDCBP, C11orf96, NCOA7, TRIB1, DDX3Y, CHSY1,
MYH7, PTGER4, ATP5MK, THBD, PHLDA1, SIK1, UBC, C4orf54, ETS2, MLLT11, LONRF3, ZFP36, MT-ND3, ANXA1, ADAMTS1, PLSCR1, CCN1, RRAD, CH25H, ACKR3, DNAJB1, GSN, IGFBP3, PLAU, KLF6,
DDX3X, MYH10, TNFRSF12A, HNRNPAB, HLA-DPA1, ZNF410, TIPARP, TUBB6, SOCS3, CCL8, SLC2A3, S1PR3, IFITM2, PLK2, NOP58, SERPINA3, INPP1, ARL5B, IDI1, SPARC, IER5, GEM, DCN, AREG, ETS1,
MIR22HG, ODC1, CREM, CCL2, EIF4A1, ZNF331, HAS1, IFITM3, SELENOK, BCL6, XIRP1, SAT1, ATF4, DYNLT3, AKAP12, MT-ND2, CFD, STYXL2, KCNJ2, HLA-DRB5, ARRDC4, CXCL2, LOC100505584, MT-CO1, CRY1,
COL6A3, KLF10, RYBP, NDEL1, FAM177A1, PTX3, MYC, LUM, HSPA1B, GADD45A, RND3, MT1H, MT2A, NAP1L5, JUNB, POPDC2, EGR2, LRRC8A, DDX21, RHOU, INHBA, C17orf58, WDR45B, DNTTIP2, PIM1,
PDK4, CXCL8, PTGS2, APOLD1, CDKN1A, SPARCL1, KLF4, ABRA, ID4, NAMPT, KPNA2, PPP1R3C, ATP13A3, GPR183, LITAF, ANO5, NFKBIA, IL1R1, MB, TUBA1C, RAP1B, HBEGF, MAT2A, ATP1B3, IRF1,
MATN2, SRSF3, CHD1, UBB, ARID5B, ACADVL, LOC100289049, EGR3, MYADM, BZW1, CD55, BAMBI, LAP3, ZBTB21, TRIM63, DNAJA1, VCAM1, UQCRQ, IGFBP7, ETF1, GADD45B, PALM2AKAP2, PSMD8, SDC4, MGP,
MT1HL1, MYL4, SLC25A4, CRISPLD2, TAC1, BAG3, TGFBI, MT-ATP6, FILIP1L, EGR1, GADD45G, DHRS7C, CSRP3, NR4A1, G0S2, GCH1, NNMT, NEAT1, SOX7, MCL1, MT-CO2, MT1X, LMOD2, IFRD1, RPL41,
OTUD1, HLA-E, HIF1A, SPOCK1, CEBPB, PNRC1, CXCL1, ERRFI1, CYP1B1, UGDH, ASPN, TNFAIP3, MAFF, VMP1, PLPP3, KLHL15, GABARAPL3, NDRG1, RGS2, LOC401317, TNFRSF10B, NPPA, ITPRIP

Down-regulated or lower (276):
FAM220A, EEF2, NDUFB5, SRP9, CD99, NORAD, KLHDC2, HSPB7, GIMAP7, RBBP7, UFC1, DSP, GTF2IP1, TMEM176A, RBM20, MDH2, SMPX, BCHE, PNMA8A, DYNLL1, GPD1L, NIPSNAP2, NDUFB9, RPS11, RTRAF,
SULF1, NDUFB2, SRL, SMIM19, REEP1, PARK7, LAPTM4A, AGL, RPL14, TMEM263, NDUFA3, ANKMY2, HEBP1, RPS3A, MORF4L1, VDAC2, ARMCX6, TM2D3, NACA, ITLN1, PHB2, PPIC, PDHB, ZBTB16, MTCH1,
KARS1, ARMCX1, GJA5, UQCRFS1, CDIPT, RARRES2, RPL21, SLC40A1, ALDH9A1, PCMT1, PCYOX1, NPY6RP, COPS5, EFEMP1, EEF1G, RPL10A, AIDA, RPS5, RPL17, FAM13B, UQCRC1, SYNPO2L, NPTN, AP3S1, RPS8,
MRPS24, B3GALT2, SMIM15, ALDOA, RPL36AL, COX6C, FAM216B, PAM, ADH1B, YWHAG, CLGN, RPL22, NOP53, TUBB, PTGDS, GLO1, TMEM14C, GABARAPL2, ADM, RPL15, GTF3C6, DDX39B, PDZRN3, EIF3K, PTGES3,
RPS15, BEX3, RPL5, PGAM1, RDH14, RBPMS2, SERINC1, RPLP1, DYNC1I2, TDP2, CIRBP, COPS2, TMEM14B, SNHG6, NCOA4, TCEAL2, TYRP1, PRG4, OSBPL9, HSPB1, ERH, SLPI, FHL1, LRRN3, RPS6,
RPL6, RPL7A, ADI1, HBA1, NDUFA8, TCAP, SMIM10L2B, PLA2G2A, PTDSS1, RPS4Y1, RPL3, DSG2, RCAN2, GATA6, PDLIM5, TGFBR2, RPLP0, RPL23A, KRT19, HNRNPA1P10, BLCAP, RACK1, ATP5PF, MYL9, PPP1CB,
PLN, SELENOW, RPL9, LAMTOR5, CCDC80, RPLP0P6, SESN1, TNNC1, DAD1, SOD1, CS, NIBAN1, SEC31B, CETN3, LTA4H, RPS23, RPS20, TMEM176B, SEC11A, RPL13AP6, RPL30, HPR, MORF4, MRFAP1, CNBP,
NDUFS5, CCNG1, PPP1CC, EIF3L, EIF4A2, QARS, TUBA1A, ANXA8, NDUFA1, PRDX2, HRC, SGCG, RPL32, NOAZFP, ATP5ME, NUCKS1, CREG1, SLC25A6, MYL12A, PTP4A2, ANP32B, SRP14, CBX1, PIK3R1, YBX1,
RPS16, GOT1, NDUFB8, EIF3E, TMT1A, SPCS2P4, PSD3, UBL5, RPS28, CNN1, TMEM258, LRRC49, ART3, HMGN3, RPS4X, EIF1B, SLN, MRFAP1L1, GNG5, HP, CDCA7L, EEF1D, RPS17, TCEAL4, RPSA,
C3, PRRX1, HHATL, KIAA1191, BEX4, TIMM21, ALDOC, RPL4, CSDE1, VDAC3, RPS9, IGLC7, NDUFC1, ST13, RPL8, RPS13, TECRL, DSC1, IGHG2, RPS25, PRDX1, STARD7, PTGFRN, NRAP, ANAPC16,
AFG3L2, MEIS2, LAPTM4B, CAP2, RPS2, MRPL15, CDKN1B, GPX3, TMSB4X, PGM1, PRDX5, TNNT2, RPS3, TOB1, RPS18, GPI, EID1, TMEM100, RPL19, TAGLN, HBB, UGP2, HMGN2, NDUFA5, RPL13A,
COX8A

Gene set: propofol DB00818 human GSE4386 sample 2804
Study: GSE4386
